Gene list: BRD-K67808578_1391-0741_VCAP_24.0_h_10.0_um
Species: Homo sapiens
Database: Harmonizome dataset LINCS L1000 CMAP Signatures of Differentially Expressed Genes for Small Molecules
Set type: small molecule perturbation
Association: gene-small molecule associations by differential expression of gene following small molecule perturbation
Measurement: gene expression by L1000 assay

Increased expression (13):
NRCAM, HMOX1, SLC39A8, IGHD, TLE1, TYRP1, FGG, IGHM, IGFBP3, GPER1, OLFML2A, EMX2, 1060P11.3

Decreased expression (33):
SLC44A4 RAP1GAP PLAAT3 TACSTD2 MAOA TM4SF1 KLK2 NET1 CST3 PTGDS APOD NKX3-1 FBXO21 NDRG1 RTN1 GABRP PCP4 IL6ST ANPEP PLAAT4 FOLH1 SPDEF CCL19 MAOB CFB
KRT15 MSMB IGFBP2 CSTA IGF1R OLFM4 KLK3 LXN
